# PRKCZ knockdown 96h PC3

Organism: Homo sapiens
Source: Enrichr library L1000 Kinase and GPCR Perturbations
Set type: genes differentially expressed after knockdown, knockout, mutation or overexpression of the named gene
Resource: https://clue.io/

Up-regulated or higher (300):
ABHD6 ABL1 ABL2 ACSBG1 ACTA2 ACVRL1 ADAMTS1 ADO ADPRH ADRA1A AGGF1 ALAS1 ALDOC AMH ANP32A-IT1 APBB2 APOC2 ARHGAP6 ASH1L ATP2B3 ATP6V1C1 ATRNL1 AVPR1A AVPR2 AZIN1
B3GALT1 B3GALT2 B3GALT5 BCL2A1 BCO1 BCORL1 BET1L BLNK BPNT1 BPY2 BRF1 BTRC CABP1 CABP2 CALCOCO1 CALY CBLB CCAR2 CCZ1B CDHR2 CDK17 CH25H CHRNB3 CHRNB4 CHRND
CMKLR2 CTAGE11P CTBP2 CYSLTR1 DAB1 DAGLA DDR1-DT DELEC1 DIAPH2-AS1 DLGAP1 DLGAP2 DNAJB2 DNALI1 DOC2B DRC11 DTX3 ECM1 EDA ENTREP2 EPB41L4B EPB41L5 EPHA5 EXO5 FAM135A FARP2
FBP1 FBXL8 FBXO46 FBXW12 FFAR3 FGFR2 FHL5 FLJ11292 FLJ20712 FLJ42627 FOXF2 FRMPD4 FTL GAD2 GADD45A GCKR GDF11 GDPD2 GJA9 GON4L GPATCH2L GPR137 GPR63 GRIK2 GRIN2B
GRINA GRIP2 GRM5 H2AC14 H2BC10 H2BC14 H2BC7 H3C12 H3C8 H4C7 HCN4 HCRTR2 HECW1 HRC HRH4 HSF1 IFNA14 IFNGR2 IFT140 IGKV1-5 IKZF2 IL37 IMPG1 IRF5 KCNA1
KCNH6 KCNQ3 KDM6B KIAA1654 KIF25-AS1 KIR2DL1 KLHL18 KLHL4 KLRA1P KRT19P2 KRTAP1-1 KRTAP4-7 KSR1 LARP7 LHCGR LINC00474 LINC00652 LINC01587 LOC100130354 LOC100130741 LOC100287387 LOC257152 LOC79999 LPAL2 LRRC31
LY6G6E MADCAM1 MAGEB4 MAGIX MAMLD1 MAP2K5 MAPK9 MAPKAPK5-AS1 MARF1 MARK3 MBL1P MBTD1 MC3R MGAT5 MIP MLNR MMP17 MTRF1L MYO1A MYO7B MYOZ3 NAG18 NAT8B NCDN NEURL1
NEUROD6 NEUROG3 NOP14 NOX3 NPBWR2 NPHP1 NPY6RP NR0B2 NR2E3 NR5A1 NRIP2 NSUN7 NUDT7 OR10H2 OR11A1 OR2B2 OR2C1 OR2H2 OR2J2 OR2J3 OR2W1 OR3A3 OR7C1 P2RX2 P2RY4
PATJ PCCA PCDH11X PCDHA6 PCDHGA11 PCK2 PDCD4 PDE12 PDE6A PDHA1 PHF14 PIK3CD PLA2R1 PLCXD1 PNP POU2F2 PPP4R4 PRDM12 PRG3 PRKCQ PRORP PRR15L PSORS1C1 PTPRH PTPRU
RAB9BP1 RAD54B RALGPS2 RAPGEF3 RFPL3 RNF40 RPL7 RPS2P45 RTCA SAYSD1 SCAMP5 SCN11A SEMA7A SERPINA3 SERTAD3 SIGLEC9 SLC4A10 SLC5A12 SLC66A3 SLC6A5 SLC7A10 SLC9A3 SMG7-AS1 SNX13 SOX12
SOX2 SPACA1 SPATA31F2P SPTBN5 STMN4 SUGP1 SWAP70 TAAR3P TACR1 TAS2R3 TAS2R4 TAS2R8 TBX1 TDRD12 TEAD4 TEP1 TESK1 TEX12 TEX15 TIGD6 TMEM144 TMEM158 TMPRSS5 TOX4 TRANK1
TRIM10 TRIM13 TRIM31 TRIM46 TRPC5 TRPV5 TSC2 TSPAN2 TTC22 TTF1 UBE2J1 UCP1 USP27X USP49 VAMP1 VHL VTN WDR5B WNT1 ZFP36 ZIC4 ZMYM5 ZNF355P ZNF44 ZNF471

Down-regulated or lower (300):
ABCB8 ABCE1 ABHD5 ADAM22 ADCK2 AGFG2 AKAP5 ALG8 ALLC AMELY ANKRD7 AP5S1 ARFRP1 ARHGAP28 ARHGEF17 ARIH2 ARL4D ARMCX4 ART4 ARTN ASXL1 ATF7IP2 AZGP1P1 BLMH BMI1
BORCS6 BRMS1 BTBD3 C13ORF41 C1orf159 CADM4 CALU CAPN15 CCNB1 CCNB2 CCP110 CD160 CD300C CD40LG CD8B CD96 CDC14B CEP85 CFAP410 CNGB3 CNOT9 COG2 COL6A1 COPB2 CRELD2
CSPG4 CST8 CT62 CYB561 CYLC1 CYLC2 CYP2U1 CYTH1 CYTH3 CZIB DBR1 DHRS7 DHX29 DLL3 DMC1 DNAJB12 DNAJC11 DNM1 DNM1L DNTTIP2 DONSON EEF1A1 EFCAB14 EFCAB6 ELAVL2
EMC1 EMP3 ENOSF1 ERGIC3 ESPN EWSR1 FAAH FANCC FASLG FBRS FBXO7 FHL2 FKBP6 FOXL1 GADD45G GALNT14 GDAP2 GFRA2 GFRA3 GINS1 GJB3 GNAT3 GPR45 GPR50 GRK4
GRM1 GTF3C4 H1-1 HACD3 HAUS5 HMG20B HMGB3P1 HOXD9 HPSE2 HSDL2 HSPA8 IFT88 IGF2R IL12A IMP4 IMPG2 INSL6 IPO9 IRS4 JMJD6 KDM4D KDSR KEL KIDINS220 KIF25
KIR3DX1 KLK15 KPNB1 KYAT1 LANCL1 LBR LHX5 LMTK2 LRP4 LRRC41 LTN1 LYRM1 MAGEA10 MAGEC2 MAGEL2 MAK16 MAP7D3 MAPK1IP1L MCM3 MFAP3 MFN1 MIIP MLL4 MMUT MTHFD1
MTMR1 MTOR MYCBP MYD88 NAA80 NAALAD2 NAGPA NAPA NCAPH2 NCS1 NEFL NEMP1 NIN NRF1 NUCB2 NUP188 NUP85 NXT2 OAZ3 OCRL ODF1 OPA1 OR1F2P PABPC1 PAICS
PARP2 PBRM1 PBXIP1 PCSK5 PCYT1A PDIA5 PGK2 PGRMC1 PHF2 PHF8 PHTF2 PI4KA PIAS2 PICK1 PIGK PIGO PIN1 PIN1P1 PIP4K2B PLA2G3 PLA2G6 PLAC4 PLCG1 PLEKHH3 PLK4
PLOD1 PPARA PPP2R3C PPT1 PRAME PRDM16 PRM2 PROS1 PRPF39 PRR16 PSMA7 PSORS1C2 PTCD1 PTH1R RAB28 RASA3 RASSF1 RBM14 RBM25 RCAN3 RERE RFC3 RFX2 RGS14 RGSL1
RHEB RHO RNF126P1 RNF8 RPA3 RPL23AP53 RPLP0 RPS3A RRP1B RRS1 RSAD1 RUNX2 S100A3 S1PR2 SCARA3 SCML2 SEC23B SETD3 SFMBT1 SH2B1 SIGMAR1 SIN3B SLC25A40 SLC39A9 SLC41A3
SMARCA2 SMARCA4 SMC1A SNCB SNRPD1 SNTB2 SNX17 SNX6 SPAST SPTAN1 SRD5A3 SRSF2 SSB SSNA1 ST8SIA2 STAG3L4 SUN2 SYNJ1 TFAP4 TFDP3 TIAM1 TIMELESS TIMM8A TIMM9 TLE1
TMEM80 TNC TNK2 TNKS TNP1 TNPO2 TNS2 TP53BP2 TPM1 TRA2B TRAPPC14 TRAV8-3 TRRAP TSPY1 TYW1 UBOX5 USP10 VPS13D WDR44 XRCC1 YBX2 ZCWPW1 ZFYVE16 ZMYND11 ZNF384
